Organism: Homo sapiens
Source: CM4AI KOLF21J CRISPRi Gene Perturbation Atlas, Harmonizome

Up-regulated genes (67):
ABCB9 AGAP4 AHNAK2 ANKRD44 ASIC2 ATP2A3 C10orf143 C14orf93 CACNG6 CAND2 CARM1 CCDC167 CHGB CLSTN2 CP CPLX2 CRISPLD2 DGKB EPS8L2 EXOG FABP3 GEM GINS3 GPR108 GSDMB
HSD11B1L IL34 KIAA1671 MAPKBP1 MBTPS2 MED13L MEF2C MMP14 NBPF12 NCS1 NDST3 NECAB2 NECAP1 NKX1-2 NUDT17 OSGEPL1 PAQR7 PCED1A PIK3C2B RAB10 RAB13 RASL12 RASSF3 RUBCNL SACK1B
SERINC1 SMCO2 TBL3 TIMM22 TIMP1 TLCD3A TRAPPC2B TRIM52 TTC12 UBE2E1 UBXN8 UTP6 ZBED8 ZKSCAN4 ZNF10 ZNF33A ZNF45

Silenced gene: ZNF574
